Organism: Homo sapiens
Source: Harmonizome dataset CM4AI KOLF21J CRISPRi Gene Perturbation Atlas
Set type: gene perturbation
Association: gene-gene perturbation associations by differential expression of gene A following perturbation of gene B
Measurement: gene expression by RNA-seq

Increased expression (240):
OR2AG2, TRPV5, RAPSN, HAS1, LCN12, LCN15, CD68, CLEC5A, ACVRL1, TMEM82, LGI1, BIRC3, SLC5A11, KCNJ5, PAX9, PAX2, ARHGAP36, TYRP1, TUBB1, TUBB8, GABRA4, MYOM2, SLC9C2, LGR5, BRICD5,
SGCG, FGF4, PCDHGA11, IL23R, GPT, ANXA2R, WFDC11, AMIGO3, DCST1, TMEM215, EPHB3, PRDM8, CRYGN, AVP, PRDM13, PTGS2, HMX3, OR2B11, C2orf78, LDHC, OIT3, SLC22A9, MMP13, CIMAP1A, DYNLRB2,
LRRN4CL, TIMD4, C7, CCR9, CCR3, SLAMF6, SCN10A, CLEC3B, TNFRSF19, RDH8, TMEM40, ERLN, MAP3K4-AS1, DUSP13B, MDFIC2, MYMK, IHO1, ZAR1, CLDN16, SIM1, TMPRSS6, ITK, TUBA3E, OR9H1, VWA5B2,
DUXB, BTN1A1, CX3CL1, DCAF4L1, TNFSF15, NRAP, OR10A6, OR10A4, NOTO, TMPRSS11A, PCDHB11, GGT5, PCDHB14, ISM2, FPR2, TBX20, SCARA5, NCBP2L, SIX6, COX4I2, OR10A2, DRD2, CTSS, ZSCAN4, AKR1B10,
AKR1B15, CA5A, TSNAXIP1, OR4D2, MYF6, LHX3, LRRC46, FNDC1, BCL2L15, LYPD1, CABP7, TIGIT, C18orf63, AQP9, CRHBP, BCO1, ISLR, VWA7, CER1, ALS2CL, TMEM202, RNASE11, KLK12, KLF1, SCML4,
GLOD5, PTHLH, CXCR6, CDH17, AQP6, FLRT3, PLEKHS1, APOL6, ZBED6, TTC24, SLC36A2, SYT5, TUBAL3, RTN4RL1, SNTN, GRAP2, HTR4, SLC34A1, SLC17A6, ZNF831, EVI2A, GOLGA8M, EOMES, GPR150, TRIM7,
MOBP, ADGRF5, RBBP8NL, CEACAM16, TBC1D21, EFCC1, LST1, FUT5, GH1, ING5, KMO, LAG3, C17orf107, AQP3, KDF1, TENT2, DNMT3A, CSNK2A2, AJUBA, DHX16, PLAAT1, BAP1, THBS2, GLB1L, ZNF517,
RTN4R, LZTFL1, RABIF, TNNI3K, PRODH, NR1I3, LCP1, NYX, FDFT1, UBE2D3, XRN1, ID2, CKAP2, RIPOR3, ENO2, SAAL1, WFDC2, ANGPTL3, MORN1, YEATS4, DNAJC5G, OVOL1, C1orf52, HIVEP1, G3BP1,
AMDHD1, ADH5, BLMH, ZSCAN23, GTF2F2, NME4, GTF2B, FGF9, CIMAP2, GPR171, ADH4, PSTPIP1, C20orf204, LSM7, COL7A1, TTLL9, LIPH, ABHD5, NUDT9, EEF1AKMT4, OR14A16, CASP2, AHCY, SECISBP2L, CACNA1D,
ATP5MK, NDUFA6, RAB9B, ATG5, BPNT1, PCIF1, CBLC, RILPL1, MTRF1L, MRPL12, SPON1, COMMD10, SLX4IP, NAT14, CDC20

Decreased expression (88):
- CFAP57 (cilia and flagella associated protein 57)
- TAF1B (TATA-box binding protein associated factor, RNA polymerase I subunit B)
- NLRC5 (NLR family CARD domain containing 5)
- ZNF750 (zinc finger protein 750)
- CBY3 (chibby family member 3)
- MRPL1 (mitochondrial ribosomal protein L1)
- CNNM1 (cyclin and CBS domain divalent metal cation transport mediator 1)
- GATAD2B (GATA zinc finger domain containing 2B)
- SIRAL1 (SIR2 antiphage like 1)
- RPL3L (ribosomal protein L3 like)
- GUCY2D (guanylate cyclase 2D, retinal)
- PLCD4 (phospholipase C delta 4)
- TTLL10 (tubulin tyrosine ligase like 10)
- FAM161B (FAM161 centrosomal protein B)
- DEFB134 (defensin beta 134)
- GPRC5A (G protein-coupled receptor class C group 5 member A)
- ALOXE3 (arachidonate epidermal lipoxygenase 3)
- TEX19 (testis expressed 19)
- UPK1B (uroplakin 1B)
- CES3 (carboxylesterase 3)
- AGBL1 (AGBL carboxypeptidase 1)
- PTH2 (parathyroid hormone 2)
- CIITA (class II major histocompatibility complex transactivator)
- ASPG (asparaginase)
- TRIM73 (tripartite motif containing 73)
- STUB1 (STIP1 homology and U-box containing protein 1)
- ACTL6B (actin like 6B)
- CFAP126 (cilia and flagella associated protein 126)
- JHY (junctional cadherin complex regulator)
- ILDR1 (immunoglobulin like domain containing receptor 1)
- GMPPB (GDP-mannose pyrophosphorylase B)
- CHML (CHM like Rab escort protein)
- TMED7 (transmembrane p24 trafficking protein 7)
- HAS2 (hyaluronan synthase 2)
- ART3 (ADP-ribosyltransferase 3 (inactive))
- CAPG (capping actin protein, gelsolin like)
- ARL8B (ARF like GTPase 8B)
- SGCZ (sarcoglycan zeta)
- ST8SIA3 (ST8 alpha-N-acetyl-neuraminide alpha-2,8-sialyltransferase 3)
- DNAH5 (dynein axonemal heavy chain 5)
- PTH2R (parathyroid hormone 2 receptor)
- CCL26 (C-C motif chemokine ligand 26)
- ETV4 (ETS variant transcription factor 4)
- SH2D3A (SH2 domain containing 3A)
- RAB33A (RAB33A, member RAS oncogene family)
- ALDH4A1 (aldehyde dehydrogenase 4 family member A1)
- CCDC91 (coiled-coil domain containing 91)
- AGFG1 (ArfGAP with FG repeats 1)
- ZNF618 (zinc finger protein 618)
- OLFML1 (olfactomedin like 1)
- SPINT2 (serine peptidase inhibitor, Kunitz type 2)
- GBE1 (1,4-alpha-glucan branching enzyme 1)
- RPL13A (ribosomal protein L13a)
- PAFAH1B3 (platelet activating factor acetylhydrolase 1b catalytic subunit 3)
- MALSU1 (mitochondrial assembly of ribosomal large subunit 1)
- NCAN (neurocan)
- CERS2 (ceramide synthase 2)
- GLIPR1 (GLI pathogenesis related 1)
- PNMA6A (PNMA family member 6A)
- CCDC68 (coiled-coil domain containing 68)
- GDPGP1 (GDP-D-glucose phosphorylase 1)
- ABCA2 (ATP binding cassette subfamily A member 2)
- GPR78 (G protein-coupled receptor 78)
- OAZ1 (ornithine decarboxylase antizyme 1)
- CD82 (CD82 molecule)
- ANO7 (anoctamin 7)
- CELSR2 (cadherin EGF LAG seven-pass G-type receptor 2)
- GRIK5 (glutamate ionotropic receptor kainate type subunit 5)
- PCSK2 (proprotein convertase subtilisin/kexin type 2)
- CENPVL3 (centromere protein V like 3)
- DHX30 (DExH-box helicase 30)
- C8orf34 (chromosome 8 open reading frame 34)
- AGRN (agrin)
- HNRNPLL (heterogeneous nuclear ribonucleoprotein L like)
- ANKS1A (ankyrin repeat and sterile alpha motif domain containing 1A)
- PSMD4 (proteasome 26S subunit ubiquitin receptor, non-ATPase 4)
- FBXO10 (F-box protein 10)
- ATP8B2 (ATPase phospholipid transporting 8B2)
- AHRR (aryl hydrocarbon receptor repressor)
- DOK3 (docking protein 3)
- ENTREP1 (endosomal transmembrane epsin interactor 1)
- CALB2 (calbindin 2)
- PEX6 (peroxisomal biogenesis factor 6)
- GFER (growth factor, augmenter of liver regeneration)
- CDC42BPA (CDC42 binding protein kinase alpha)
- ADO (2-aminoethanethiol dioxygenase)
- CHD4 (chromodomain helicase DNA binding protein 4)
- SRRM3 (serine/arginine repetitive matrix 3)

Gene list: RPS6KA1
ribosomal protein S6 kinase, 90kDa, polypeptide 1. This gene encodes a member of the RSK (ribosomal S6 kinase) family of serine/threonine kinases. This kinase contains 2 nonidentical kinase catalytic domains and phosphorylates various substrates, including members of the mitogen-activated kinase (MAPK) signalling pathway. The activity of this protein has been implicated in controlling cell growth and differentiation. Alternate transcriptional splice variants, encoding different isoforms, have been characterized. [provided by RefSeq, Jul 2008] (NCBI Entrez Gene Database, 6195)
